Gene set: Acetazolamide_NCI-H2030
Species: Homo sapiens
Database: Harmonizome dataset Tahoe Therapeutics Tahoe 100M Perturbation Atlas
Description: Acetazolamide perturbation in NCI-H2030 cell line (Tahoe Therapeutics)
Set type: drug perturbation
Association: gene-drug perturbation associations by differential expression of gene following drug perturbation
Measurement: gene expression by RNA-seq

Increased expression (100):
- HSP90AB1 (heat shock protein 90 alpha family class B member 1)
- HSP90B1 (heat shock protein 90 beta family member 1)
- AP2B1 (adaptor related protein complex 2 subunit beta 1)
- NPM1 (nucleophosmin 1)
- YWHAE (tyrosine 3-monooxygenase/tryptophan 5-monooxygenase activation protein epsilon)
- HNRNPU (heterogeneous nuclear ribonucleoprotein U)
- PPP3CA (protein phosphatase 3 catalytic subunit alpha)
- PPP1R15A (protein phosphatase 1 regulatory subunit 15A)
- APP (amyloid beta precursor protein)
- TRIO (trio Rho guanine nucleotide exchange factor)
- KDM3A (lysine demethylase 3A)
- SF3B2 (splicing factor 3b subunit 2)
- P4HB (prolyl 4-hydroxylase subunit beta)
- MYL6 (myosin light chain 6)
- DENND4A (DENN domain containing 4A)
- HSPA5 (heat shock protein family A (Hsp70) member 5)
- SPAG9 (sperm associated antigen 9)
- SAMD4A (sterile alpha motif domain containing 4A)
- DNAJC5 (DnaJ heat shock protein family (Hsp40) member C5)
- EIF4A3 (eukaryotic translation initiation factor 4A3)
- RPS4Y1 (ribosomal protein S4 Y-linked 1)
- ERRFI1 (ERBB receptor feedback inhibitor 1)
- MAPK8 (mitogen-activated protein kinase 8)
- FGB (fibrinogen beta chain)
- IER3 (immediate early response 3)
- BRD2 (bromodomain containing 2)
- BCLAF1 (BCL2 associated transcription factor 1)
- HSPA8 (heat shock protein family A (Hsp70) member 8)
- HNRNPA1 (heterogeneous nuclear ribonucleoprotein A1)
- BZW1 (basic leucine zipper and W2 domains 1)
- MACF1 (microtubule actin crosslinking factor 1)
- EIF3A (eukaryotic translation initiation factor 3 subunit A)
- CYTH1 (cytohesin 1)
- HNRNPC (heterogeneous nuclear ribonucleoprotein C)
- UBR5 (ubiquitin protein ligase E3 component n-recognin 5)
- WDR43 (WD repeat domain 43)
- NEDD4L (NEDD4 like E3 ubiquitin protein ligase)
- XRCC5 (X-ray repair cross complementing 5)
- THBS1 (thrombospondin 1)
- HNRNPM (heterogeneous nuclear ribonucleoprotein M)
- RBM39 (RNA binding motif protein 39)
- ANKRD11 (ankyrin repeat domain 11)
- USP36 (ubiquitin specific peptidase 36)
- CAVIN1 (caveolae associated protein 1)
- ARF4 (ARF GTPase 4)
- TM4SF1 (transmembrane 4 L six family member 1)
- YME1L1 (YME1 like 1 ATPase)
- PRPF40A (pre-mRNA processing factor 40A)
- PPP2R2A (protein phosphatase 2 regulatory subunit Balpha)
- GNAI3 (G protein subunit alpha i3)
- AKAP12 (A-kinase anchoring protein 12)
- NOP58 (NOP58 ribonucleoprotein)
- DDX5 (DEAD-box helicase 5)
- CANX (calnexin)
- EIF4A1 (eukaryotic translation initiation factor 4A1)
- CALM2 (calmodulin 2)
- MARCHF6 (membrane associated ring-CH-type finger 6)
- PPP6R3 (protein phosphatase 6 regulatory subunit 3)
- MATR3 (matrin 3)
- COPA (coat protein complex I subunit alpha)
- ELOVL5 (ELOVL fatty acid elongase 5)
- CTNNA1 (catenin alpha 1)
- CYRIB (CYFIP related Rac1 interactor B)
- HNRNPR (heterogeneous nuclear ribonucleoprotein R)
- ANXA1 (annexin A1)
- CXCL8 (C-X-C motif chemokine ligand 8)
- MYH9 (myosin heavy chain 9)
- NAMPT (nicotinamide phosphoribosyltransferase)
- FAM168A (family with sequence similarity 168 member A)
- HNRNPDL (heterogeneous nuclear ribonucleoprotein D like)
- LUC7L3 (LUC7 like 3 pre-mRNA splicing factor)
- OSBPL9 (oxysterol binding protein like 9)
- BNIP3L (BCL2 interacting protein 3 like)
- BASP1 (brain abundant membrane attached signal protein 1)
- EIF3E (eukaryotic translation initiation factor 3 subunit E)
- RPL3 (ribosomal protein L3)
- ARFGEF2 (ARF guanine nucleotide exchange factor 2)
- PPP1CB (protein phosphatase 1 catalytic subunit beta)
- EIF1 (eukaryotic translation initiation factor 1)
- CASC3 (CASC3 exon junction complex subunit)
- NAA15 (N-alpha-acetyltransferase 15, NatA auxiliary subunit)
- ZC3H11A (zinc finger CCCH-type containing 11A)
- ZFAND3 (zinc finger AN1-type containing 3)
- CRIM1 (cysteine rich transmembrane BMP regulator 1)
- ABL2 (ABL proto-oncogene 2, non-receptor tyrosine kinase)
- SRSF5 (serine and arginine rich splicing factor 5)
- BTBD7 (BTB domain containing 7)
- SYNCRIP (synaptotagmin binding cytoplasmic RNA interacting protein)
- SAFB2 (scaffold attachment factor B2)
- ARIH1 (ariadne RBR E3 ubiquitin protein ligase 1)
- PTK2 (protein tyrosine kinase 2)
- SRRM1 (serine and arginine repetitive matrix 1)
- ILF2 (interleukin enhancer binding factor 2)
- EIF2AK3 (eukaryotic translation initiation factor 2 alpha kinase 3)
- ITGB1 (integrin subunit beta 1)
- RSRC2 (arginine and serine rich coiled-coil 2)
- NOB1 (NIN1 (RPN12) binding protein 1 homolog)
- ATP6V0A1 (ATPase H+ transporting V0 subunit a1)
- TP53BP1 (tumor protein p53 binding protein 1)
- RBPJ (recombination signal binding protein for immunoglobulin kappa J region)

Decreased expression (100):
GAPDH, MT2A, TMSB10, FTL, PDE4D, GRAMD1B, PM20D1, VIM, HSP90AA1, TXNRD1, RPL19, FTH1, WWOX, PABPC1, RPLP0, THSD4, RPLP1, LANCL1, RPS19, SLC38A2, RPL35A, HMGA1, ROBO2, MAP1LC3B, CITED2,
RPS29, RPL23, RPL8, NTN4, NQO1, CMIP, EDIL3, BICC1, PFN1, RPS25, TOP2A, SEMA3A, GPRC5A, PHLDA1, COXFA4L3, LGALS1, RPS23, EGR1, RAD51B, EFNA5, PTP4A1, PRKDC, S100A10, BIRC3, RPS15,
PDE8A, RPL28, PSMA7, RPL36, MKI67, MAP3K20, OSMR, CYP1B1, ANKRD28, ADGRG6, MBNL1, IMMP2L, VDAC1, RPS5, RPS8, RPS16, CENPF, TTC28, NNMT, TBC1D5, RPS12, NFIA, HMGB1, RPL31, EIF4G3,
RPL9, PLOD2, S100A9, TFPI, RTN4, RPS21, NHSL1, AHR, MAML3, ZNF804A, NCOA7, PDLIM5, FAM135A, TMOD3, RPS20, ELL2, ATP5F1E, TRAPPC9, BPTF, TNPO1, EHBP1, PRR16, DDX24, NLN, PITPNC1
